Organism: Mus musculus
Source: Enrichr library RNAseq Automatic GEO Signatures Mouse
Set type: genes differentially expressed between conditions of a GEO RNA-seq study

Up-regulated or higher (250):
Aacs, Abca8a, Abcd2, Abhd14b, Acp5, Acy3, AI464131, Ak4, Akr1c20, Amotl2, Anxa11, Apol7a, Apol9a, Apol9b, Aqp8, Arhgap26, Arhgap32, Arhgef37, Bcl2l1, Bhlhe40, Bmyc, Bri3bp, C2cd2l, C4b, Ca5a,
Capn1, Casp7, Ccnd1, Cd81, Cebpe, Cep85, Ces1g, Ces2e, Ces2g, Chd9, Clcn7, Cmpk2, Cnbd2, Cndp2, Coro1b, Coro7, Creb3l2, Cxcl9, Cyb561, Cyp2b9, D630039A03Rik, Dbp, Dgat2, Dglucy, Dhrs7,
Dhx58, Dio1, Dnph1, Dop1b, Ebpl, Echdc3, Eeig1, Efhd2, Epas1, Hlf, Esr1, Esyt1, Extl1, Fgfr3, Ficd, Fkbp5, Fnip2, Foxo3, Gadd45a, Galm, Gamt, Gas6, Gbp10, Gbp6, Gbp7, Rgs16,
Ggcx, Gm14681, Gm28437, Gm28661, Gm2a, Gm43302, Gm8203, Gm8941, Gm9790, Gmppb, Gorasp1, Gpc4, Gpr155, Gsta3, Gstt1, H2-T22, Hao2, Hcn3, Hdac11, Hpgd, Hs6st1, Hsd3b3, Dap, Ido2, Ifi44,
Ifih1, Ifit1, Ifit3, Ifit3b, Ifitm3, Igtp, Iigp1, Il1r1, Il6ra, Ildr2, Inf2, Inmt, Ints3, Irf2, Irf7, Irgm1, Isg15, Jmjd8, Jun, Kcnk5, Khk, Klf13, Klhdc7a, Klhl21, Lcn2,
Lect2, Lgals3bp, Limd2, Lin7a, Lrp1, Lrp3, Ly6e, Maff, Mafg, Man2b2, Map2k3, Map3k13, Map3k5, Gck, Marveld1, Mbl2, Mfsd12, Mgmt, Midn, Miga1, Mn1, Mnt, Mroh1, Mtss1, Mug2,
Narf, Ngef, Nherf1, Nrn1, Nucb1, Pcsk6, Pdxk, Per2, Per3, Pfkl, Pgpep1, Pid1, Pik3r1, Pitpnm2, Pklr, Pla2g6, Plekhf1, Plin4, Pm20d1, Ppl, Ppp1r3b, Ppp1r3c, Prg4, Prodh, Prok1,
Prr16, Psmb10, Psmb8, Psmb9, Rara, Rhobtb1, Rin3, Rnf19b, Rnf213, Rorc, Saa1, Saa2, Saa4, Samhd1, Scly, Sema5b, Serpina6, Serpina7, Serpinb8, Shisa5, Slc13a3, Slc16a11, Slc16a12, Slc16a2, Slc17a4,
Slc20a1, Slc22a1, Slc23a1, Gda, Slc25a19, Slc36a1, Slc3a1, Slc46a3, Slc5a6, Slc6a9, Smoc1, Sod3, Xdh, Spata2l, Spry4, Sqor, Srebf1, St6gal1, Stat1, Steap4, Stk35, Synj2, Tap2, Tapbp, Tbc1d10a,
Tef, Thrsp, Tlcd2, Tle3, Tln1, Tmem184a, Tmem184b, Tpcn1, Trim14, Trim7, Ttc7, Tysnd1, Uba7, Ubb-ps, Ubtd1, Upp2, Usp18, Usp2, Vac14, Wbp1, Wee1, Wfs1, Zbp1, Zfp276

Down-regulated or lower (250):
Aadat, Aass, Abcb4, Acbd5, Acmsd, Acot1, Acot12, Agtr1a, Aldob, Aprt, Arg1, Arid4b, Arih2, Arsg, Asap2, Asic5, Asl, Atf5, Atg16l2, Atl2, Atoh8, Atrn, AU022252, Baat, Bclaf1,
Blcap, Bltp3b, Bmal1, Bmi1, Bnip3l, Braf, Brap, Calm2, Camk1d, Cbr1, Ccl21d, Cdc50a, Cdh1, Cdk17, Cebpz, Cfhr2, Chkb, Ciapin1, Cldn1, Clock, Clpx, Cntrl, Cps1, Crcp, Creg1,
Cspg5, Csrp2, Cth, Ctsl, Cyp2j9, Cyp4a10, Cyp4a12a, Cyp4a12b, Cyp4a14, Cyp4a31, Cyp4a32, Cyp8b1, Dact2, Dcaf6, Ddhd2, Dek, Dennd4a, Desi2, Dhx36, Dixdc1, Dmtf1, Dmxl2, Dpy19l1, Dtx4, E030018B13Rik,
Ehhadh, Eif2s2, Eif2s3y, Eif3e, Eif4ebp3, Eif5, Elovl2, Elovl5, Eme2, Epb41l5, Erbb3, Etfdh, Etnppl, Fam135a, Fam76b, Fbxo21, Fbxo8, Fgfr1, Fh1, Fus, G6pc1, Gapdhrt, Gdap2, Gjc3, Gk,
Glce, Glrx, Gm10053, Cycs, Gm15280, GM21750, Gm4952, Gnl2, Got1, Gpcpd1, Gstp1, Gtf2e1, Gtf2ird1, Gtpbp4-ps1, Gsr, H1f2, Hccs, Heca, Hdc, Hgd, Hnrnpa1, Hnrnpd, Hnrnpdl, Hprt1, Hsdl2, Htatip2, Hunk,
Idh3a, Igfbp1, Ikbkg, Il17rb, Insig2, Rif1, Ints6, Irf6, Kif21a, Kin, Klb, Kpna2, Kras, Ktn1, Kynu, Lgals8, Lhpp, Lmo4, Lrfn3, Lrrc15, Map7, Mat1a, Mrap, Mtch2, Mtif2,
Mtmr1, Mtx3, Nceh1, Nlrp12, Nop58, Nudt18, Pcmtd1, Peg3, Pex13, Pgm3, Picalm, Pik3c2g, Pir, Pnpla2, Pnpla8, Ppfibp2, Ppig, Ppp1r21, Prkd3, Prpf39, Prune1, Psip1, Psmc1, Psmd9, Psme4,
Ptbp2, Lars1, Rab36, Rab9, Rab9b, Rabep1, Rabggtb, Ranbp9, Rbm3, Rbm7, Rbms1, Reps1, Retsat, Rfx4, Rhpn2, RP23-220F20.2, RP23-234F23.1, RP24-560O24.2, Rpl22l1, Rpl39, Rps6kb1, Rtn4rl1, S100pbp, Samm50, Scamp1,
Scyl3, Sdsl, Senp6, Shtn1, Slc13a2, Slc16a1, Slc25a15, Slc25a46, Slc35f1, Smc5, Snhg11, Spin1, Spon2, Sppl2a, Spryd7, Sptssa, Srd5a1, Srsf3, Sucla2, Tab2, Tbc1d30, Tdo2, Tg, Thoc7, Tlcd4,
Tmed5, Tmem243, Tmem62, Tmtc2, Tnrc6a, Tor1b, Trmt9b, Tsr1, Tuba8, Ube2v2, Ubxn2a, Ugt2b1, Ugt2b5, Usp6nl, Vps54, Wdr43, Wrnip1, Xrn2, Ythdc2, Zc3h14, Zfp512b, Zfp617, Zranb1

Gene list: Systems High-Fat Diet-Induced Insulin GSE77625 1
Study: GSE77625
